BRD-K83972459_JWE-035_HA1E_24_h_1.11_um
Homo sapiens, Harmonizome dataset LINCS L1000 CMAP Signatures of Differentially Expressed Genes for Small Molecules

Set type: small molecule perturbation
Association: gene-small molecule associations by differential expression of gene following small molecule perturbation
Measurement: gene expression by L1000 assay

Increased expression (28):
- CAMK2N1 (calcium/calmodulin dependent protein kinase II inhibitor 1)
- CD24 (CD24 molecule)
- ALDH5A1 (aldehyde dehydrogenase 5 family member A1)
- TUBB2A (tubulin beta 2A class IIa)
- TMEM176B (transmembrane protein 176B)
- H1-2 (H1.2 linker histone, cluster member)
- FABP4 (fatty acid binding protein 4)
- POSTN (periostin)
- GAA (alpha glucosidase)
- MAP4K4 (mitogen-activated protein kinase kinase kinase kinase 4)
- ASPN (asporin)
- PNMA1 (PNMA family member 1)
- ENPP2 (ectonucleotide pyrophosphatase/phosphodiesterase 2)
- C14orf132 (chromosome 14 open reading frame 132)
- STXBP1 (syntaxin binding protein 1)
- PRAME (PRAME nuclear receptor transcriptional regulator)
- SNHG32 (small nucleolar RNA host gene 32)
- GRIA2 (glutamate ionotropic receptor AMPA type subunit 2)
- RASA4 (RAS p21 protein activator 4)
- CLTB (clathrin light chain B)
- 1060P11.3
- DMAC2L (distal membrane arm assembly component 2 like)
- SNAP25 (synaptosome associated protein 25)
- DFFB (DNA fragmentation factor subunit beta)
- ABLIM1 (actin binding LIM protein 1)
- LUC7L3 (LUC7 like 3 pre-mRNA splicing factor)
- NR2F2 (nuclear receptor subfamily 2 group F member 2)
- TUBB2B (tubulin beta 2B class IIb)

Decreased expression (39):
AK4 ARMCX2 AZGP1 CD58 CHI3L1 CRABP2 ENC1 ENG FDFT1 FST FUT8 GALNT7 GATM GBP1 H1-0 HERC5 IFI44 IFI44L IGHD IGHM JCHAIN KLK11 KLK5 KRT14 KRT7
LTF MYB NR1H2 PDGFRA PIP S100A8 SMCO4 SNX7 SRC TENT4A TIMM9 TNFAIP2 TPM4 VTCN1
